Set: CRCGN011_HEPG2_24H:A12
Species: Homo sapiens
Database: Harmonizome dataset Carcinogenome Chemical Perturbation Carcinogenicity Signatures
Description: picloram, technical grade 1.28 um perturbation at 24 h in HEPG2 (Carcinogenome)
Set type: small molecule perturbation
Association: gene-small molecule perturbation associations by differential expression of gene following small molecule perturbation
Measurement: gene expression by L1000 assay

Increased expression (309):
PRKCH, MAMLD1, CAPN1, KIT, PLP2, HERC6, POLD4, MYLK, ABCC5, STAP2, TAC4, PPARG, TERT, PARP1, ANO1, CSK, MLLT11, PAF1, C2CD2, CCNA1, MSRA, TIMP2, IDE, DUSP4, MOK,
ADAT1, COL4A1, RRAGA, HOXA10, EZH2, TRIM13, P4HTM, MAN2B1, LAGE3, OXCT1, MEST, PRAF2, PIK3R3, BACE2, PHKA1, DNM1, CPSF4, SSR2, PMAIP1, SUMO4, RUNX3, RAC2, HOOK2, E2F2, DUSP10,
NENF, TCHH, PSG5, LPAR2, CTSL, ABHD4, IL36RN, KAT6A, BCL2, COG4, CASC3, IGFBP3, PSG6, KRT34, PSORS1C2, ABCF1, DCAF13, COL4A2, PSG2, RPAP1, UTY, SMARCD2, IL12A, LY6G5C, ETS1,
MCOLN1, MBD5, MYOZ3, FIS1, DDR1, NT5DC2, SF3B5, SCRN1, INSIG1, TRIAP1, METTL16, TIPARP, PLCB3, CCDC86, CASP3, RNPEPL1, POPDC3, SCARB1, SOCS2, CASK, FBL, SNAP25, CRTAP, PRDM13, UBE2A,
ARL17B, STK10, CXCR4, F8A2, PSMB6, ZFY, CUL1, LRCH3, MAN2A1, CAPN6, STRADA, KRT75, RFNG, CHMP6, SLC27A5, HMG20B, CDKN2A, SP4, ANKRD10, ALDOC, SERPINB7, COLEC10, USP6, IKBKE, IKZF3,
UGGT1, NFIL3, BATF, RNF125, CABYR, NOSIP, GNAI1, UBE3C, DYNC1H1, TRAPPC3, ATP13A1, SEC24C, TMEM214, STAT3, TCEANC2, ZNF282, APH1B, TRIM16, FAM20B, SRCAP, PSG4, SH2D4A, CYTH3, KDM5D, OAS2,
PDLIM1, FGF7, MEN1, TRAP1, FASTK, HOXA2, MRM3, CEP152, LMAN1, NFKB1, TRIM49D2, WBP2, TGFB3, PRR14L, NLGN4Y, PM20D1, SNRPA, BTK, KRTAP2-3, CYP2E1, PSG7, MAGEA9B, SETD5, EIF4A3, TTC1,
USP11, GLI2, TNFSF4, LZTR1, AMDHD2, WDR83OS, NFKBIB, TMEM134, FOXO3, POLR1A, SMYD3, FPGS, CYP4F11, USP9Y, HELZ, COL7A1, PRKCD, CPNE2, CD53, OSMR, DNAJC24, RAB11FIP2, SATB1, KCNK1, PRSS23,
PIM2, TANC2, LECT2, SGSM3, MYBBP1A, BDNF, OSGIN1, ANKRD26, SH3PXD2A, INPP4B, HOXC11, IFNA13, RRH, PLA2G3, EFCAB14, HOPX, FXYD5, DUSP14, KCNA4, MFAP3L, N4BP3, ZBTB40, MKS1, LAG3, CDK6,
CLDN15, LOC100996709, NMT2, IKZF2, NCF4, TINF2, TUBGCP4, MYOZ1, AADAC, PRKAG2, SRPX, CTF1, FOSL1, KRT24, NNT, SEL1L3, SNAP29, NHERF1, PRKCE, NUP43, ERBIN, UNC5C, APBA2, MDN1, ADAM18,
VPS35L, TFAP4, SPPL2A, MS4A5, TOMM6, BAAT, COMMD3-BMI1, NOP10, CCSER2, PDE5A, NKG7, ATF7IP2, AP4E1, GML, GZMK, IL36G, ATP6V1E1, GPR18, LIMD1, COL6A3, ENTREP3, SCD5, KLHL4, GPR171, SIPA1,
CST7, MEF2C, SLCO1B3, CDK7, ZNF280B, NRN1, CTSW, PEX11A, ATP6AP1, RNFT1, VASH2, RBFOX1, PRR3, ENOSF1, SGPP2, PLCXD1, OTC, NIT1, ZNF692, PSMD8, KCNE2, TUBA3C, FXR2, TOP2A, NANOS3,
LPIN2, TARBP1, ADH7, SACM1L, ELSPBP1, NDUFC1, CHRM2, FAT4, FBXL7

Decreased expression (215):
LDHD, CDKN1B, VAT1, CDC20, PPP2R3C, FBXL12, ISOC1, KDM3A, FAIM, TSEN2, ACOT9, ZW10, FASTKD5, DHRS7, DSG2, ABL1, ARID5B, PPP2R5E, ATP6V0B, CCNB2, HACD3, HAT1, ST6GALNAC2, USP6NL, DUSP6,
NCK1, FABP5, TCTN1, HERPUD1, YTHDF1, CASP7, DNM1L, RFC2, TCFL5, PPP1R13B, ANO10, SCAND1, TOR1A, MAPK13, PECR, ACAA1, NUP93, ZNF586, STAMBP, STXBP2, HIF1A, PSMG1, CTNNAL1, CD58, SNX7,
TEX10, AGTPBP1, MAP2K5, EAPP, SINHCAF, NR1H2, ENOPH1, RAI14, RNF38, GMEB2, MAPKAPK5, CEBPG, HEATR1, ZFAND1, CAB39, CRYZ, IFRD2, HSPA1A, ERC2, GOLT1B, GLB1L2, UBAC1, SLC2A6, SDCBP, GNA11,
LOXL1, TESK1, AZIN1, RRS1, SLC26A2, FOS, RNF103-CHMP3, TSTD2, ZNF7, AASDHPPT, EMC9, SRFBP1, DECR1, SGCE, CDK4, PRPF38B, RBBP8, RIOK3, FCHO1, SLC35F2, SDC4, ZC3H15, HSD17B11, PRPF4, OSBPL11,
AKAP8, UNC119B, PEG10, CAPRIN2, TM9SF3, ZBTB10, DCAF15, ZBED2, UTP6, MELK, LEMD3, HOOK3, ANXA1, STT3A, STAT1, RDH14, ALDH7A1, TTF1, G3BP1, RAB5B, NACC2, TMEM165, ATP6V1H, NUDT9, ZNF8,
SNX4, KLF10, LY75-CD302, SARAF, ZNF304, XPA, VCPIP1, SLC25A32, CORO1C, CIRBP, FAM168B, ACSM3, TOR1B, TBPL1, AGL, RYK, OGDHL, MXD1, SESN1, USP22, PNPLA4, APPL1, PBX3, THAP4, DENND2D,
CAVIN3, PDSS1, CBLL1, SDHD, ZNF562, IMMT, ENY2, RTN3, NUAK2, PELI2, ZNF16, NPDC1, ZC2HC1A, REEP5, RESF1, SURF2, MUTYH, TOB1, MAPK12, CHEK1, ABHD10, FRAT2, FBXL6, ZC3H7A, RAI2,
COA7, BLOC1S1, ATP6V1G1, GREM1, GRN, DUSP11, TFDP2, ZNF669, DOCK4, SLC35A5, SEH1L, RNF41, SERINC1, CREBL2, GMFB, HTRA1, HCCS, CMAS, ACOT8, ANXA7, MAPRE1, ERP44, FER, INAVA, ATF5,
PAIP2B, CCL14, LOC127933115, PKP2, TM7SF3, TM9SF2, ITGAV, PPP1R12A, ILKAP, PALM, BRD3, SOAT2, FUBP3, TCEAL2, NEK11
